Organism: Mus musculus (genes given as human orthologs)
Source: ChEA3 benchmark signatures
Content: genes that go up after a single transcription factor is knocked out, knocked down or overexpressed (GEO study)

Genes (160):
ABCB4, ABLIM1, ACHE, ACO2, ACOT13, ACTA1, ACTR3, ADCY2, ADSL, AK1, AKIRIN2, ALDOA, ANAPC5, ANK1, ANKRD2, AQP1, ARF1, ARFGAP2, ART1, ATF4, ATP2A1, ATP5F1E, ATP5MK, ATP5PF, ATP5PO,
BRI3, BZW2, CACNA1S, CACNG1, CASQ1, CHCHD10, CHD4, CMBL, COPS6, COQ10A, COQ9, COX6A2, COX7A2, CSNK1G2, CSRP3, CTDSP2, DBNDD2, EEF1A2, EIF3C, EIF3G, ENO3, FDX1, FHL1, FXYD1, FYTTD1,
FZD9, GAPDH, GNAS, GRINA, GSK3A, GSTO1, GYS1, HDGF, HK2, HOMER2, HPCAL1, JUND, KANSL2, LAMP1, LDB3, LPIN1, MAPK12, MAPKAPK2, MB, MGST3, MICOS10, MID1IP1, MKNK1, MKNK2, MRPL18,
MYL1, MYL12B, MYL2, MYL3, MYOG, NDUFA11, NDUFA5, NDUFA9, NDUFB3, NDUFB5, NDUFB6, NDUFC1, NDUFS3, NDUFV1, NF2, NFE2L1, NIPSNAP2, NOP2, NRAP, NREP, OGDH, OGFR, OGG1, PDCL3, PDHA1,
PDLIM1, PKM, PLA2G12A, PMM1, POLR2M, POSTN, PRMT1, PSMB3, PSMD1, PSMD7, RAB4A, RAP1GAP, RBFOX2, RBM38, RPL19, RPL28, RPL34, RPL41, RPLP0, RPS23, SAR1A, SCX, SDHD, SEC13, SEMA6C,
SLC25A11, SMTN, SNRK, SNRPB, SOCS2, SPTAN1, SSPN, ST3GAL5, STIM1, SUMO1, TBC1D10A, TEF, TIMM13, TIMM17A, TLE5, TNNC2, TNNI1, TNNI2, TNNT3, TPM3, TRADD, TRIM13, TUBA4A, TXNIP, TXNL4A,
UBAC1, UBB, UBC, UQCRC1, UQCRC2, UQCRQ, WBP1, WDR1, WFS1, YBX1

Experiment: ESR2 KO MOUSE GSE1050 CREEDSID GENE 901 UP
